# Genes Down-Regulated In Expression In Cerebellum Of 4 Wk SCA1 Spinocerebellar Ataxia 1 Mice GSE2867

Organism: Homo sapiens
Source: Enrichr library HDSigDB Human 2021
Set type: gene signatures collected for Huntington's disease research
Resource: https://www.hdinhd.org/

Genes (18):
WNK1, FHIP1B, CWC22, KDM5A, AKAP9, PPARGC1A, FUT9, AGO2, MALAT1, SLC13A3, HNRNPU, SLC2A1, SYNE1, IGFBP5, NAA15, DDX6, PRP4K, FMOD

Study: GSE2867
